# Overlap sleeping instance encode, PMC4368709 (Table4)

Organism: Homo sapiens
Source: Enrichr library Table Mining of CRISPR Studies
Set type: hits from tables of published CRISPR screens

Genes (10):
CNTN4, CTNNA3, EPHA6, FOXO1, GNA13, MAGI1, PCDH11X, PTPRD, SMAD4, USP25

Study: PMC4368709
